Organism: Homo sapiens
Source: Enrichr library LINCS L1000 Chem Pert Consensus Sigs
Set type: genes differentially expressed after treatment with a drug or compound
Resource: https://maayanlab.cloud/sigcom-lincs/#/Download

Up-regulated or higher (247):
ABCC1 ABCC3 ACP5 ADAMDEC1 ADGRE5 AGR2 AKR1C3 AKR7A2 AMIGO2 ANXA4 APOBEC3B APOL1 APOLD1 APP ARNT2 ASNS ASPM ASPN ATP9A BASP1 BCL2A1 BEX3 BIRC3 BTBD3 BTG1
BTG2 C1QA C1QB C1RL C1S C3AR1 CA12 CBR4 CBX5 CCDC92 CCL2 CCL20 CCNB2 CD40 CDK14 CENPE CFB CHI3L1 CHMP3 CHMP4A CHRDL1 COL4A5 COL4A6 COL9A2 CPA3
CPE CREBL2 CRIP1 CSGALNACT1 CSRP1 CTSK CTSS CXCL10 CXCL11 CXCL2 CXCL3 CXCL8 CXCL9 CYFIP1 DAP DCLK1 DENND5A DEPTOR DGKD DNAJA3 DNAJC12 DRAM1 DUSP5 DUSP6 ECH1
EGR1 ERBB2 FABP4 FAM13A FBXW4 FCGBP FEM1B FOXO4 FXYD5 GALNT7 GAS1 GBP1 GBP2 GNG11 GREM1 GRIA2 GSAP HBP1 HES1 HGSNAT HMG20B HSPG2 ID1 IDO1 IER3
IKBKE INHBA IRS2 ITGAV ITGB5 ITPA JAG1 JUNB KCNN4 KCNS3 KEAP1 KIF20A KLF9 KLHL9 KRT17 KRT18 KRT7 KYNU LAMB3 LMO3 LPGAT1 LSM8 LTB LTBP3 LXN
LY75 LY96 MAGEA3 MAGED2 MAGI2 MANSC1 MAP7 MAVS MBTPS1 MGP MMD MMP14 MMP7 MMP9 MNT MTMR11 MYC NAV2 NCKAP1L NETO2 NFKB1 NFKBIA NME3 NMRK1 NNMT
NR4A1 NRIP1 NTRK2 NTS NUPR1 ORAI3 OS9 PAN2 PBX1 PBXIP1 PCSK1 PDE4D PDK4 PGGHG PGLS PIK3IP1 PIP PLBD1 PLCB1 PLIN1 PLPP2 PLSCR3 PLVAP PMP22 POF1B
POLD4 PON2 PON3 POSTN PPARG PRUNE2 PTGS2 QPCT QTRT1 RAB13 RAD23B RBPMS RELB RFX5 RIN2 RNF144A RTN1 S100P SFRP1 SH3BGRL SLC35E2B SLPI SOCS1 SOD2 SPATA20
SPG11 SPP1 SPRY1 SPRY2 SRRM2 STAT6 SULF1 SVIL TCF12 TCIM TCN1 TGIF1 TGM2 TIA1 TIMP1 TIPARP TLE5 TM4SF1 TMEM204 TMEM230 TNFAIP2 TNFAIP3 TNFAIP6 TNFAIP8 TPP1
TPSAB1 TPSB2 TRAF3 TRAF5 TRAPPC3 TRIB1 TRIM44 TSC22D1 TSC22D3 TSKU TSPAN4 TSPO VCAM1 VPS13C WDR13 WDR45 XYLT1 ZC3H12A ZHX2 ZMIZ1 ZNF532 ZNF638

Down-regulated or lower (250):
KLK7, GINS2, CTNNAL1, NOLC1, SERPINE1, HAL, CDH2, LRRC17, AHSG, PNKP, COL2A1, KRT13, PPIH, GJA1, FABP1, AZIN1, MYBL1, SERPINA3, GLO1, KLK5, DHCR7, ACAT2, SERPINA5, TSC22D2, CADM1,
ASRGL1, PPP1R13B, AK4, GADD45B, PSMD12, EPHX1, CAPN6, PSMD13, IDI1, SERPINB2, HSPA8, RFC2, GAMT, CEBPA, RGS4, SLC47A1, ALB, PAK1IP1, RYBP, MEF2C, ASNSD1, LGALS3, MAL, MSX1, RRAD,
PKP2, ISG15, PNP, WLS, HSPD1, MATN2, MYBL2, APOA2, FERMT2, NEU1, TACSTD2, MME, THBS1, HSPA6, PSMD2, CPVL, FGF9, S100A2, SCML1, CGRRF1, POP7, ADRB2, RELN, AFP, FASN,
GAD1, DNAJB1, PEG3, CHORDC1, RCAN1, TCP1, OAT, BRD2, PLOD2, FHOD3, NR2F2, KRT23, DMD, ALDOC, DDX3Y, RBBP5, TRAM2, DNAJC6, DHCR24, ATAD2, RFWD3, FABP7, TFRC, HSPA4L, F2RL1,
STK17A, CAP2, ATP1A2, MSMO1, ACOT7, TSPAN5, KCTD12, ELOC, MICB, BLNK, TUBB2A, RAB11FIP1, SMURF2, PMAIP1, APOB, IFI6, CAV2, ATP5PF, MAGT1, SNRNP25, STAR, CDC25A, CCT8, LY86, ADM,
RUVBL2, RHCG, LAMP5, CFAP20, APOA1, SOD1, PPP1R15A, DLK1, ARL6IP1, BHMT2, CX3CR1, FKBP14, DHRS2, IGFBP5, ELOVL2, IFRD1, SERPINC1, ABHD11, MSMB, CLTB, IFI27, NFE2, PGAM1, HMOX1, GATA4,
DEFB1, CLIC3, SPRR1B, TIMM22, BPGM, TYRP1, HSDL2, AKIRIN1, IFIT1, KRT19, CLU, POPDC3, PAH, CTSH, MCM10, PITX1, ACAA1, EIF5A, GINS4, FST, TUFT1, TUBB4B, MLF1, OSR2, CMC2,
PTHLH, TCF21, GPC3, DKK1, KRT5, BOP1, APOC3, P4HA1, PPIF, NT5DC2, HERC5, DHRS9, KIF5C, FBXW7, ALDH8A1, GLDC, JPT1, SGCB, COLEC11, EIF4A3, SLC15A2, NHERF1, TSLIG3A, PLIN3, HSPH1,
NFATC3, ALDOA, CDC6, CFI, APOC2, TNNT1, C7, SSR3, SCGB2A2, EMX2, SFN, SCARB1, ATP6V0B, SPATS2L, CLIC5, SSR1, EFHD1, BNIP3, OLA1, CYB5R1, KDM5D, TF, SPRR3, HS3ST1, TXNL4B,
GREB1, CSRP2, CSTA, DSP, EIF1AY, IL13RA2, DNAJA1, ARHGAP29, RPS4Y1, KRT6A, EZR, S100A7, PSMD6, RRAGD, SCGB2A1, PRIM2, MMP3, KAZN, MX1, WDR47, DCXR, TDG, CDO1, CASP2, ALDH1A2

Gene set: Midostaurin
